Set: CRCGN016_MCF10A.WT.HP_24H:L09
Species: Homo sapiens
Database: Harmonizome dataset Carcinogenome Chemical Perturbation Carcinogenicity Signatures
Description: fd & c blue no. 2 11.09 um perturbation at 24 h in MCF10A.WT.HP (Carcinogenome)
Set type: small molecule perturbation
Association: gene-small molecule perturbation associations by differential expression of gene following small molecule perturbation
Measurement: gene expression by L1000 assay

Increased expression (6):
DCUN1D4 CDCA4 WFS1 KIF5C ST3GAL5 STK10

Decreased expression (12):
- GDF15 (growth differentiation factor 15)
- HMG20B (high mobility group 20B)
- TXNDC9 (thioredoxin domain containing 9)
- SNCA (synuclein alpha)
- ADI1 (acireductone dioxygenase 1)
- CCNB1 (cyclin B1)
- PPIC (peptidylprolyl isomerase C)
- G3BP1 (G3BP stress granule assembly factor 1)
- BASP1 (brain abundant membrane attached signal protein 1)
- YME1L1 (YME1 like 1 ATPase)
- ISOC1 (isochorismatase domain containing 1)
- MAP4K4 (mitogen-activated protein kinase kinase kinase kinase 4)
